# Ipatasertib_NCI-H23

Organism: Homo sapiens
Source: Harmonizome dataset Tahoe Therapeutics Tahoe 100M Perturbation Atlas
Set type: drug perturbation
Association: gene-drug perturbation associations by differential expression of gene following drug perturbation
Measurement: gene expression by RNA-seq

Ipatasertib perturbation in NCI-H23 cell line (Tahoe Therapeutics)

Increased expression (100):
TXNRD1, NFAT5, PABPC1, DENND5B, HERC4, XPO1, WNK1, KPNA4, MARCHF4, TRIO, GRAMD1B, ZFAND3, MED13L, ATP1B3, TEAD1, NIPBL, LRPPRC, PPP6R3, PDE4D, CAMKMT, TAS2R14, AGAP1, GPHN, HNRNPA2B1, RPL5,
DOCK5, ZCCHC7, ZNF638, EXOC4, PRKDC, ANKRD17, PUM2, SLC38A2, ZSWIM6, SMYD3, FAF1, BICD1, JMJD1C, SMURF2, DST, RPS3, CSNK1A1, IMMP2L, SFPQ, RAD51B, NFE2L2, KCMF1, SMCHD1, ERC1, XPOT,
NUFIP2, BIRC6, CRIM1, LUC7L3, RAB10, MDGA2, SMAD3, RNF145, EXOC6B, SEMA3C, MKLN1, EIF4G3, SSH2, NF1, TMEM41B, PCBP2, USP34, RPS12, PPP3R1, ANKRD11, NCAPD2, KCNQ5, SENP6, ASH1L, CDK13,
MBNL1, WDPCP, GPR39, SP3, PPP2R5E, ANO6, IPO7, SCD, SPRED2, TNPO1, SMC4, AGO3, YAP1, ASAP1, TBC1D5, IGF2BP3, ATXN2, TPM3, TRIM33, SYNE2, EEF2, FCHSD2, CDC42BPA, ADIPOR2, UBE2H

Decreased expression (100):
- AKAP12 (A-kinase anchoring protein 12)
- GAPDH (glyceraldehyde-3-phosphate dehydrogenase)
- TMSB10 (thymosin beta 10)
- IFI6 (interferon alpha inducible protein 6)
- ITPR2 (inositol 1,4,5-trisphosphate receptor type 2)
- PTMA (prothymosin alpha)
- EGR1 (early growth response 1)
- YBX3 (Y-box binding protein 3)
- HLA-B (major histocompatibility complex, class I, B)
- ERO1A (endoplasmic reticulum oxidoreductase 1 alpha)
- HSP90B1 (heat shock protein 90 beta family member 1)
- PARP14 (poly(ADP-ribose) polymerase family member 14)
- STAT1 (signal transducer and activator of transcription 1)
- ACTG1 (actin gamma 1)
- HSPA5 (heat shock protein family A (Hsp70) member 5)
- RPL35A (ribosomal protein L35a)
- MCL1 (MCL1 apoptosis regulator, BCL2 family member)
- ERRFI1 (ERBB receptor feedback inhibitor 1)
- OSMR (oncostatin M receptor)
- VIM (vimentin)
- IER3 (immediate early response 3)
- IFIH1 (interferon induced with helicase C domain 1)
- RNF213 (ring finger protein 213)
- TPM4 (tropomyosin 4)
- PHLDB2 (pleckstrin homology like domain family B member 2)
- MARCKS (myristoylated alanine rich protein kinase C substrate)
- AFF3 (ALF transcription elongation factor 3)
- TPM2 (tropomyosin 2)
- EIF2AK2 (eukaryotic translation initiation factor 2 alpha kinase 2)
- STC1 (stanniocalcin 1)
- RYR3 (ryanodine receptor 3)
- THSD4 (thrombospondin type 1 domain containing 4)
- NCOA7 (nuclear receptor coactivator 7)
- POTEF (POTE ankyrin domain family member F)
- TM4SF1 (transmembrane 4 L six family member 1)
- LOC102724023 (glutamine amidotransferase class 1 domain containing 3B)
- FTL (ferritin light chain)
- PNPT1 (polyribonucleotide nucleotidyltransferase 1)
- PLSCR1 (phospholipid scramblase 1)
- MT2A (metallothionein 2A)
- RPS19 (ribosomal protein S19)
- PPDPF (pancreatic progenitor cell differentiation and proliferation factor)
- RIGI (RNA sensor RIG-I)
- TCIM (transcriptional and immune response regulator)
- BASP1 (brain abundant membrane attached signal protein 1)
- RPL34 (ribosomal protein L34)
- H1-0 (H1.0 linker histone)
- NFKBIZ (NFKB inhibitor zeta)
- PMP22 (peripheral myelin protein 22)
- PFN1 (profilin 1)
- ICAM1 (intercellular adhesion molecule 1)
- JUN (Jun proto-oncogene, AP-1 transcription factor subunit)
- RPL8 (ribosomal protein L8)
- ZNFX1 (zinc finger NFX1-type containing 1)
- HELZ2 (helicase with zinc finger 2)
- HLA-E (major histocompatibility complex, class I, E)
- MYL12B (myosin light chain 12B)
- HLA-C (major histocompatibility complex, class I, C)
- MX1 (MX dynamin like GTPase 1)
- OLR1 (oxidized low density lipoprotein receptor 1)
- PITPNC1 (phosphatidylinositol transfer protein cytoplasmic 1)
- EIF4A1 (eukaryotic translation initiation factor 4A1)
- S100A11 (S100 calcium binding protein A11)
- FMN1 (formin 1)
- NABP1 (nucleic acid binding protein 1)
- TANC2 (tetratricopeptide repeat, ankyrin repeat and coiled-coil containing 2)
- GNAS (GNAS complex locus)
- PTMS (parathymosin)
- COL5A2 (collagen type V alpha 2 chain)
- FTH1 (ferritin heavy chain 1)
- HERC5 (HECT and RLD domain containing E3 ubiquitin protein ligase 5)
- DDX60L (DExD/H-box 60 like)
- CLDN1 (claudin 1)
- ZFP36L1 (ZFP36 like 1 zinc finger CCCH-type)
- SEC61G (SEC61 translocon subunit gamma)
- KRT18 (keratin 18)
- IFITM3 (interferon induced transmembrane protein 3)
- ANGPTL4 (angiopoietin like 4)
- SLC2A3 (solute carrier family 2 member 3)
- NAMPT (nicotinamide phosphoribosyltransferase)
- CCL20 (C-C motif chemokine ligand 20)
- RPS14 (ribosomal protein S14)
- LDHA (lactate dehydrogenase A)
- DSPP (dentin sialophosphoprotein)
- MT1X (metallothionein 1X)
- TNFAIP8 (TNF alpha induced protein 8)
- ZBTB20 (zinc finger and BTB domain containing 20)
- PARP9 (poly(ADP-ribose) polymerase family member 9)
- EPSTI1 (epithelial stromal interaction 1)
- ARPC2 (actin related protein 2/3 complex subunit 2)
- SAMHD1 (SAM and HD domain containing deoxynucleoside triphosphate triphosphohydrolase 1)
- SLFN5 (schlafen family member 5)
- BIRC3 (baculoviral IAP repeat containing 3)
- UBB (ubiquitin B)
- LOC112694756 (uncharaterized LOC112694756)
- IGF2 (insulin like growth factor 2)
- RPL19 (ribosomal protein L19)
- COXFA4L3 (cytochrome c oxidase associated subunit FA4L3)
- RPL23 (ribosomal protein L23)
- OAS3 (2'-5'-oligoadenylate synthetase 3)
